# Bisphenol A 6623 human GSE17624 sample 2660

Organism: Homo sapiens
Source: Enrichr library Drug Perturbations from GEO
Set type: genes differentially expressed after treatment with a drug or compound
Resource: http://www.ncbi.nlm.nih.gov/geo/

Up-regulated or higher (325):
ACTN4, ACTR10, ACVR1, ADAR, AHSA1, ALDH1A3, ALDH9A1, ALYREF, AMZ2, ANXA5, APOO, ARCN1, ARF4, ARPC1B, ASF1B, ATP5F1A, ATP5F1B, ATP5MC1, ATP5PF, ATP6V0E2, ATP6V1G1, B4GALT5, BACC1, BASP1, BEX3,
BLMH, BLOC1S2, BRI3BP, BTBD1, BTBD3, C19orf33, C1orf122, CALM2, CAP1, CCDC43, CCDC47, CCDC59, CCND1, CCNQ, CCT6A, CCT7, CD63, CDC20, CDK1, CDK2AP1, CDK4, CFAP20, CFL1, CHCHD10, CHCHD2,
CISD1, CKAP4, CKS1B, CMSS1, CNOT7, CPE, CRIP2, CTBP2, CTDNEP1, CTSA, CTSV, CWC15, CXXC5, DANCR, DBI, DDB1, DDX1, DDX21, DDX24, DDX39A, DENND10P1, DHX9, DIS3L, DNAJB11, DNMT1,
DNTTIP2, DUSP12, DVL3, DYNC1LI2, DYNC2I2, ECHS1, EEF1A1P9, EEF1D, EFNB2, EI24, EIF3H, EIF4A3, EIF4G1, EIF4H, EIF5, EMX2, EPCAM, EXOSC9, FAM174A, FAM177A1, FASN, FBL, FBP1, FTH1, FTL,
FZD2, GAR1, GARS1, GGCT, GJA1, GLO1, GNAS, GPR108, H1-2, H3P6, H4C3, HACD3, HDGF, HEBP1, HEXB, HMGN3, HNRNPK, HNRNPR, HYOU1, IARS1, IDI1, IMP4, ISCU, JPT2, JTB,
KIF4A, KLF5, KPNB1, KRT10, KRT8, LAMTOR1, LAMTOR2, LAP3, LAPTM4A, LARP1, LCN2, LOC100287525, LOC100505650, LOC100510525, LOC101927151, MALAT1, MELK, MGME1, MGST2, MIF, MIR1244-3, MKNK2, MLEC, MLST8, MMADHC,
MRFAP1, MRPL3, MRPL32, MRPL34, MRPL49, MRPL53, MRPL54, MRPS14, MRPS24, MSRB1, MT-CO2, MT-ND4, MT-ND6, MTDH, MXRA7, NABP2, NACA4P, NBPF11, NBPF14, NBPF15, NCAPG2, NCOA4, NDUFA1, NDUFA12, NDUFB3,
NDUFS2, NDUFS5, NFKBIA, NHERF1, NICOL1, NINL, NMU, NT5C3B, NUP107, NUSAP1, OAT, ODC1, OSBPL8, PA2G4, PABPC1, PALLD, PAPSS1, PCLAF, PCTP, PDHA1, PEA15, PFN2, PGRMC1, PHF5A, PKD1P1,
PLTP, PNRC2, POMZP3, PPA1, PPCS, PPIB, PPM1G, PPP1CC, PRKAG1, PRKCSH, PRMT1, PRR34-AS1, PRXL2C, PSAP, PSMA7, PSMB4, PSMB5, PSMC2, PSMC3, PSMD1, PSMD14, PSMD2, PSME1, PTDSS1, PTMA,
PTMAP5, PTP4A2, RAB13, RAB8A, RACK1, RAI14, RBMS1, RBX1, RCC2, RHEX, RND3, RPA2, RPL10A, RPL11, RPL13A, RPL19, RPL22L1, RPL23A, RPL24, RPL34, RPL36A, RPL37A, RPL39, RPL4, RPL7L1,
RPLP0P6, RPN2, RPP38, RPS12, RPS14P3, RPS24, RPS27, RPS3, RPS7, RPS8, RPS9, RXYLT1, S100A11, S100A6, SEC61G, SELENOW, SERPINH1, SFN, SHISA5, SHLD2, SLC25A3, SLC35D4, SLC35E3, SLC7A5, SMC3,
SNHG8, SNRPD3, SNRPF, SNX7, SPATA20, SPPL2A, SRP19, SRRM1, SRSF2, SRSF3, SRXN1, STARD7, TACC3, TAGLN2, TALDO1, TBCA, TBCB, TDG, TIMM10, TMBIM4, TMEM14C, TMX2, TNNC1, TNPO1, TOP1,
TOP2A, TRAPPC8, TRIP10, TTC19, TUBB, TUBB2A, TUSC1, UBE2H, UQCRFS1, USP1, UXT, VCL, VDAC2, VPS25, WASH3P, WBP11, WDR45B, XRCC6, YWHAB, YWHAG, YWHAQ, ZCCHC8, ZCRB1, ZMAT2, ZNF580

Down-regulated or lower (275):
UBE4A DCTPP1 FASTKD5 ZNG1F KRT18 LPCAT1 BNIP3 GLTP NEDD8 ARPC1A UCP2 AP2M1 LAMB3 SYNGR2 SEC61B EMC4 CBR1 VEGFA GET1 STC1 RPS2 RPS11 FAM110C MROH6 FLNA
PHF10 CKS2 P4HB SRSF6 CCNA2 PKIG TSPAN13 MTCH1 PSMB1 ANXA4 UBE2S UQCR10 SETD1B ERMP1 HSPE1 RPL23 RPS20 VPS28 ACTG1 DECR2 TMEM258 ARL6IP1 POLR2I PFN1 EIF1
POLR2J TESK1 ID1 SERINC5 DDOST PARK7 MT-ND2 NDRG1 COX16 RPS15 RPL9 ACSS2 EPHX1 UBE2D2 RPLP0 LMNB2 SLC25A26 CBFB FAU H2BC12 GTF2I HNRNPA3 PDCD10 CDK5RAP3 IGFBP3
S100A2 LASP1 RBM23 ISOC1 ADH5 EEF2 PLOD3 SERTAD3 LDHA DSP HLA-J SCD UBC KRT19 ATP1A1 LAMC1 SLIRP RPL18AP3 GOLPH3 RPS15A RPL27 YBX1 MCU PTPRO SPCS1
EEF2KMT GTF2H3 UBE2V1 UBE2NL SNX18 CDC42 PLPP2 HNRNPC FTH1P5 FJX1 HSP90AB1 PDIA6 ATP5MG EFTUD2 ACADVL PLXNB2 CAPNS1 EIF3G STRA13 ATRAID COX4I1 MT-CO3 C19orf48P ECI1 KLF10
TUBB4B TRIM28 ACTB COL12A1 COX6A1 NELFCD TAF6 ATP6V1E1 PTTG1 ALDOC MT1X ADM SCGB2A1 BIRC2 HSD17B10 SLC35A4 RPL3 LAPTM4B S100A10 NIF3L1 GNG5 SPON1 ATP5MF CYFIP1 PLK2
RDH11 MORF4 COX7B FOXD1 VDAC1 DYNLL1 RAB6A PSMC1 TPT1 MYL6 NAXE BANF1 RPS21 RPS3A SLC25A6 ENO1 PAXX GSTM3 TUBA1C CBX1 TMSB10 RPL29 YWHAZ PRDX1 MYH9
CCNG1 CD81 PSAT1 PRKAR1A RPN1 FAM156B MAGED1 RPL26 COL18A1 UBA52 MED19 RPS27A COXFA4 OAZ1 CREG1 SETP4 PIK3R3 TMED2 TIMP1 STT3A TTC1 MRPL33 SEC24B PPP2R1A ZDHHC20
SEM1 RPS18 SLPI SUMO2 ARRDC4 MAL2 OS9 IGFBP2 TMSB4X VPS51 SNHG29 HMGB3P1 ZIC2 CNBP UQCRQ STX18 TIMM21 HNRNPA1P10 SNAPIN RPL7A SCOC TUBA1A ATP5PB COX6C RPL31
CALR MT-ND3 LSM1 VPS52 SLC34A2 RPL35 CDH1 C12orf75 RPL13 VPS4B NACA FKBP2 GPI TIMCC THAP12 TMED10 PGK1 NONO PPP4R3A DEK RHOA HLA-B RNF167 MAL RPL28
RPL30 SNRPD2 SOD1 CLTC GOT1 NUCLEOLIN ATF4 HIF1A RPS23 COX7C JAG1 SUMO4 MEST INCENP TSPAN1 MAGEA3 GDA SSR2 CD9 ATXN10 SNRPA DDX5 PARG SEPTIN2 RPSA

Study: GSE17624
